Organism: Homo sapiens
Source: Enrichr library LINCS L1000 Chem Pert
Set type: genes differentially expressed after treatment with a drug or compound
Resource: https://clue.io/

Up-regulated or higher (100):
- AGER (advanced glycosylation end-product specific receptor)
- ALDH9A1 (aldehyde dehydrogenase 9 family member A1)
- ALDOA (aldolase, fructose-bisphosphate A)
- ALOX5AP (arachidonate 5-lipoxygenase activating protein)
- ANK2 (ankyrin 2)
- ANKRD12 (ankyrin repeat domain 12)
- AP1S1 (adaptor related protein complex 1 subunit sigma 1)
- ATXN2L (ataxin 2 like)
- B3GNT3 (UDP-GlcNAc:betaGal beta-1,3-N-acetylglucosaminyltransferase 3)
- BBIP1 (BBSome interacting protein 1)
- BLM (BLM RecQ like helicase)
- C2CD2L (C2CD2 like)
- CADM4 (cell adhesion molecule 4)
- CCNC (cyclin C)
- CD44 (CD44 molecule (IN blood group))
- CD81 (CD81 molecule)
- CDC14A (cell division cycle 14A)
- CLCNKB (chloride voltage-gated channel Kb)
- CLEC1B (C-type lectin domain family 1 member B)
- CNKSR1 (connector enhancer of kinase suppressor of Ras 1)
- COL4A3 (collagen type IV alpha 3 chain)
- COX7C (cytochrome c oxidase subunit 7C)
- CPA2 (carboxypeptidase A2)
- CSF2RA (colony stimulating factor 2 receptor subunit alpha)
- DCAF11 (DDB1 and CUL4 associated factor 11)
- DICER1 (dicer 1, ribonuclease III)
- DLEC1 (DLEC1 cilia and flagella associated protein)
- DOCK6 (dedicator of cytokinesis 6)
- DOCK9 (dedicator of cytokinesis 9)
- DTNA (dystrobrevin alpha)
- ECPAS (Ecm29 proteasome adaptor and scaffold)
- EP300 (EP300 lysine acetyltransferase)
- EPS8L2 (EPS8 signaling adaptor L2)
- GJB3 (gap junction protein beta 3)
- GNG5 (G protein subunit gamma 5)
- HAVCR1 (hepatitis A virus cellular receptor 1)
- HNRNPA3 (heterogeneous nuclear ribonucleoprotein A3)
- HSPA1L (heat shock protein family A (Hsp70) member 1 like)
- HUNK (hormonally up-regulated Neu-associated kinase)
- HUS1 (HUS1 checkpoint clamp component)
- ICOS (inducible T cell costimulator)
- IDH3B (isocitrate dehydrogenase (NAD(+)) 3 non-catalytic subunit beta)
- IDH3G (isocitrate dehydrogenase (NAD(+)) 3 non-catalytic subunit gamma)
- IFT81 (intraflagellar transport 81)
- IGHM (immunoglobulin heavy constant mu)
- IL12A (interleukin 12A)
- INF2 (inverted formin 2)
- IQCH (IQ motif containing H)
- IQSEC3 (IQ motif and Sec7 domain ArfGEF 3)
- ITGB4 (integrin subunit beta 4)
- ITPR1 (inositol 1,4,5-trisphosphate receptor type 1)
- JUN (Jun proto-oncogene, AP-1 transcription factor subunit)
- KATNA1 (katanin catalytic subunit A1)
- KCNA3 (potassium voltage-gated channel subfamily A member 3)
- KCND3 (potassium voltage-gated channel subfamily D member 3)
- KCNMA1 (potassium calcium-activated channel subfamily M alpha 1)
- KIF17 (kinesin family member 17)
- LAIR1 (leukocyte associated immunoglobulin like receptor 1)
- LHFPL6 (LHFPL tetraspan subfamily member 6)
- LOC100170939
- MAGI1 (membrane associated guanylate kinase, WW and PDZ domain containing 1)
- MCTP1 (multiple C2 and transmembrane domain containing 1)
- METTL4 (methyltransferase 4, N6-adenosine)
- MRFAP1L1 (Morf4 family associated protein 1 like 1)
- NALF2 (NALCN channel auxiliary factor 2)
- NEU2 (neuraminidase 2)
- NOS2 (nitric oxide synthase 2)
- NOTCH2 (notch receptor 2)
- NPAS2 (neuronal PAS domain protein 2)
- NR0B2 (nuclear receptor subfamily 0 group B member 2)
- NR4A3 (nuclear receptor subfamily 4 group A member 3)
- NSUN6 (NOP2/Sun RNA methyltransferase 6)
- OLFML2B (olfactomedin like 2B)
- OR1D2 (olfactory receptor family 1 subfamily D member 2)
- P2RY2 (purinergic receptor P2Y2)
- PHKB (phosphorylase kinase regulatory subunit beta)
- PMEPA1 (prostate transmembrane protein, androgen induced 1)
- PPFIBP2 (PPFIB scaffold protein 2)
- PPIA (peptidylprolyl isomerase A)
- PPP1R10 (protein phosphatase 1 regulatory subunit 10)
- PPP1R7 (protein phosphatase 1 regulatory subunit 7)
- PPP2R5D (protein phosphatase 2 regulatory subunit B'delta)
- PRKCI (protein kinase C iota)
- PROM1 (prominin 1)
- PTGDR (prostaglandin D2 receptor)
- PTMA (prothymosin alpha)
- PTPN22 (protein tyrosine phosphatase non-receptor type 22)
- PTPRJ (protein tyrosine phosphatase receptor type J)
- PTPRO (protein tyrosine phosphatase receptor type O)
- RPAP1 (RNA polymerase II associated protein 1)
- RREB1 (ras responsive element binding protein 1)
- SHTN1 (shootin 1)
- TAF6 (TATA-box binding protein associated factor 6)
- TGFB2 (transforming growth factor beta 2)
- WFDC8 (WAP four-disulfide core domain 8)
- ZBTB24 (zinc finger and BTB domain containing 24)
- ZFAND5 (zinc finger AN1-type containing 5)
- ZKSCAN4 (zinc finger with KRAB and SCAN domains 4)
- ZNF821 (zinc finger protein 821)
- ZNF862 (zinc finger protein 862)

Down-regulated or lower (163):
ABCA6 ABCF1 ACVRL1 ADAM10 ADAMTS2 ADH5 ADH7 AGRP AKT3 AMACR AMDHD2 ANGPTL2 ANKRD10 ANO1 ANXA5 AP3S2 ARHGAP25 ARHGAP35 ARHGAP44 ARMC9 ARMCX6 ARPC2 ARSB ARSD ASIC2
ASMT ATF6 ATP6AP2 ATP6V1D ATPAF2 ATXN7L1 AUH AUP1 AURKA BACH1 BAD BAIAP2 BECN1 BHLHE40 BIN3-IT1 BLMH C11orf24 CALCA CALU CASP3 CASP6 CCKBR CCN2 CCNT2 CCR9
CCT8 CD6 CD84 CDC37 CDC42BPA CDKL5 CENPC CEP131 CGGBP1 CHI3L1 CLDN9 CLINT1 CLPTM1 CNTN5 COG4 COL5A1 COL9A2 COPS7A CPSF1 CRB1 CRIM1 CROCC CSH1 CSTF1 CTRL
CYP27B1 CYP2A7 CYP3A7 DDIT4 DEPDC5 DHRS2 DLGAP1 DMAC2L EDNRB EED EEF1D EGFR EHD1 EIF1AX ELAC1 EML3 ERAP1 ESR1 EXD3 FAM162A FCAR FCHSD2 FGFR2 FKBP4 FKBP8
FLAD1 FLOT1 FOLH1 FOXG1 FPR3 FUT7 GGCX GGTLC2 GJB1 GJC2 GRAMD1C GSTZ1 GYS1 H2BC10 HDAC6 HDC HDGFL3 HEG1 HFE HIKESHI HLA-C HROB HSD17B11 ICAM1 IFNA2
INPP1 IPO13 JADE2 JMJD6 JPT2 KHDC4 LIPA MAP2K5 MNAT1 NUS1P3 OXA1L PAGR1 PAXBP1 PCM1 PPAT PPIC PPIL2 PRR15L PSME2 RAB3GAP1 RECK RHOV RPIA RXYLT1 SH3BP5
SKIC2 SLC35A1 SMNDC1 SOX11 STAT5B STK25 TCERG1 TFDP1 TIMP2 VAPB YJU2 ZC2HC1C ZNF586

Set: CPC009 HCC515 6H-BRD-K79222491-10.0
